Organism: Homo sapiens
Source: Harmonizome dataset LINCS L1000 CMAP Signatures of Differentially Expressed Genes for Small Molecules
Set type: small molecule perturbation
Association: gene-small molecule associations by differential expression of gene following small molecule perturbation
Measurement: gene expression by L1000 assay

Increased expression (46):
S100A11, NUPR1, SERTAD2, MAFB, SVIL, FADS1, BAG2, ME1, PDLIM5, CX3CR1, PDGFA, SCPEP1, AKR1B10, KIF14, CSTA, AKR1C2, S100A9, HSPB8, PLA2G2A, RPL38, NCAM1, S100A8, MUC4, SCD, CADM1,
SESN1, TXNRD1, HSPA1A, GUSBP3, ABCG2, CD70, MMP1, ITM2A, AKR1C1, CNPY3, IL6, EPHX1, SERPINB4, GCLM, RAD23B, PTN, RAB2A, KYNU, CD55, 1060P11.3, HMOX1

Decreased expression (31):
CALB1 CCND1 THBS1 NEDD9 UBR7 MYH10 TYRP1 ROBO1 TIMM9 KLF9 RANBP1 AUTS2 SLC12A2 H4C3 EPHA4 CAMK2N1 PSPH CD24 KRT23 DCT IER3 TGFBI KRT7 GUCY1A1 IGHM
TIPARP FGFR2 UBE2C DUSP2 TNFRSF11B ARMCX2

Gene set: BRD-K91449330_1,2-dimethyl (3R)-3-(4-chlorophenyl)-4-oxo-3-(propan-2-yl)-1,2-diazetidine-1,2-dicarboxylate_A375_6.0_h_10.0_um
